Atac-Seq Vivo Immune Zika GSE123541 4
Homo sapiens, Enrichr library RNAseq Automatic GEO Signatures Human

Study: GSE123541
Set type: genes differentially expressed between conditions of a GEO RNA-seq study

Up-regulated or higher (250):
ADK, APEX1, CCDC50, CSNK1E, BANK1, WDR77, LTK, GAS6, KAT2A, HLA-DPB2, HIP1, CCDC86, CD200R1, SEZ6L, DEPTOR, GNG7, RAP2A, GOLGA8N, POLD2, PRKAR2B, CD1C, INF2, SH3RF1, ATIC, ALCAM,
FCER1A, GCLC, CD2, NAA40, BCL2, SLC2A1, KLHL22, PPM1J, HTR7, BTLA, HLA-DPB1, ATP1B1, FAM162A, LAYN, HLA-DRB3, MCOLN2, NFATC2, DST, RAVER2, CD59, C1QBP, CCR6, AIG1, TCEA3, FSCN1,
ADGRG6, FAM81A, CLIC2, PPP1R14A, PPA1, SERPINF1, CD5, CHLSN, PDLIM1, SLC38A1, BCL11A, UST, NPM3, SCRN1, PON2, TMEM273, ZNF366, HLA-DRA, HLA-DQB1, UPK3A, ADA, NT5DC2, NIPSNAP3A, CTPS1, EPB41L2,
HSPBP1, BATF3, HLA-DOA, GCSAM, SCFD2, SIGLEC6, HLA-DQA1, STMN1, MYO1E, AUTS2, NDRG2, UVRAG, TESPA1, HADH, PALD1, BASP1, EFNB1, TARBP1, IRF4, LTC4S, SSRP1, IL18R1, BEND5, PEBP1, VEGFB,
SLC35F2, FABP5, EMP1, CDS1, ALDH18A1, ZBTB46, HSPD1, ZNF469, BZW2, ABI3, TLE1, TAMALIN, SDS, SCGB3A1, ITM2C, PDCL3, P2RX5, RP11-356M20.1, ADGRL1, SORBS3, ZDHHC18, SARS2, KIT, TMEM109, MARCHF9,
ABHD15, SLC7A5, TSPAN15, PLD4, PHB1, WDFY4, GPATCH4, WDR46, VASH1, SH3BP4, DDIT4, MCCC2, SLC41A2, MCM6, P2RY6, LMNA, ENDOD1, TNFRSF21, TOP1MT, OXCT1, SMYD5, NDN, CD1E, NAV1, GOLGA8B,
SLAMF7, SEPTIN6, CACNA2D3, CD72, EVL, KCNK6, ARL4C, CYP2S1, PPP1R14B, RHOF, NME1, PTTG1, LPAR5, DCTPP1, RHOC, SSBP3, TLR10, PLXNA1, CCNB1IP1, FLT3, ZEB1, IL2RG, SEL1L3, PALM2AKAP2, CEP131,
GHRL, BIN1, ACSF2, CDCA7L, CXCR3, MSLN, CST7, RYR1, SEPTIN3, HLTF, HMGA1, IFT57, THEM4, HMGN1, NAPSB, PTPN7, SLC4A3, RUNX2, KDM2B, ARHGAP5, TRAP1, TIFAB, EEF1E1, LIMA1, ENHO,
BCL7A, MRPL24, SLC9A7, TMEM14A, MAP4K1, ASPHD2, ABCB4, IARS1, NET1, ESYT1, SERPINF2, TSPAN33, BLNK, UCK2, RAB39B, HLA-DRB6, MAGEF1, LAMP5, TCF3, RAB29, BACH2, ACOT2, NREP, HLA-DPA1, HLA-DQA2,
SRSF8, SCN9A, DHRS3, GSN, CIITA, VARS1, LGMN, SCN1B, PHLDB3, SPINT2, CRIP3, TCTN3, CD22, AFF3, CLEC10A, ADAM28, C12orf75, TRIB2, PARP1, HDAC9, RANBP1, FBLN2, MCM3, CCSER1, SPNS3

Down-regulated or lower (250):
ABCC3, ABHD5, ACSL1, ADGRE1, ALDH1A1, ANKRD34B, APH1B, APOBEC3A, AQP9, ASAH1, ASGR1, ATXN1, AZI2, BACH1, BCL2L11, BIN2, BST1, C3AR1, C5AR1, C9orf72, CALML4, CASP10, CCDC149, CCPG1, CD14,
CD300E, CD36, CD68, CD84, CDA, CDC42EP2, CDC42EP3, CDKN2B, CEMIP2, CFD, CHST15, CKAP4, CLEC12A, CLEC4D, CLEC4E, CLEC7A, CLIP4, CLMN, CORO2A, CPD, CPEB4, CR1, CREB5, CRISPLD2, CTSA,
CTSD, CTSS, CYBB, CYP1B1, DENND10, DLEU7, DMXL2, DNASE2, DOK3, DRAM1, DSC2, DUSP6, DYNLT1, DYSF, ECE1, EIF4E3, ELL2, F5, FAM13A, FAM157A, FAR2, FBXL5, FCAR, FCGR1A, FCGR1BP,
FCGR2A, FCN1, FNDC3B, FOXO3, FPR1, FPR2, FRMD3, FXYD6, FYB1, GAS7, GASK1B, GBP2, GCA, GIMAP1, GIMAP4, GLMP, GLT1D1, GLUL, GNS, GOLM1, GPR27, GTF2IP4, HK3, HMOX1, HOMER3,
HP, HPSE, IER3, IFNGR2, IGF2R, IL6ST, INKA2, IRAG1, IRAK3, IRS2, ITGAM, KCNE1, KCNE3, KIAA0319L, KIAA0513, KIF13A, KLF2, KLF7, LAIR1, LAMP1, LHFPL2, LILRA3, LILRA5, LILRA6, LILRB2,
LILRB3, LIN7A, LPAR1, LPL, LRP1, LRRK2, MAFB, MAP3K7CL, MAP4K4, MARCO, MCEMP1, MEGF9, MGAM, MKNK1, MLKL, MOSPD2, MPP1, MS4A7, MSRB1, MTARC1, MTMR3, MTND5P32, MTSS1, MXD1, MXI1,
NBPF10, NCF1, NCF1B, NCF1C, NFAM1, NINJ1, NLRP12, NPC1, NPL, NRG1, OLIG1, PADI4, PDXK, PECAM1, PELI1, PFKFB4, PGD, PHF21A, PILRA, PLA2G7, PLAAT3, PLBD1, PLCB1, PLEKHG3, PLPPR2,
PROK2, PTGER2, PYGL, QPCT, RAB27A, RAB37, RAB3D, RASSF3, RBMS1, RBP7, RCBTB2, RNF149, RP11-206L10.2, RP11-34P13.15, RTN3, RUSC2, RXFP2, S100A12, S100A8, S100A9, S1PR3, SASH1, SCARB2, SCPEP1, SDCBP,
SEMA4D, SERPINA1, SGMS1, SHROOM1, SIPA1L1, SIRPB1, SIRPB2, SLC11A1, SLC22A15, SLC24A4, SLC36A4, SLC46A2, SLC7A7, SMARCD3, SMCHD1, SMPDL3A, SORL1, SOWAHC, SSH2, STEAP4, SULT1A1, SYTL3, TBC1D2, TBXAS1, TDRD9,
TLR4, TMEM150B, TMEM167A, TMEM91, TMOD2, TNFRSF1B, TNFSF10, TNNT1, TREM1, TSHZ3, TSPAN14, TUBA4A, UBE2D1, UPP1, USP15, VCAN, VMP1, VNN1, VNN2, VNN3P, VPS37B, VSTM1, WLS, WWC3, ZNF185
